# BRD-K64634304_Retinoic acid_VCAP_24.0_h_40.0_um

Organism: Homo sapiens
Source: Harmonizome dataset LINCS L1000 CMAP Signatures of Differentially Expressed Genes for Small Molecules
Set type: small molecule perturbation
Association: gene-small molecule associations by differential expression of gene following small molecule perturbation
Measurement: gene expression by L1000 assay

Increased expression (28):
- HEATR1 (HEAT repeat containing 1)
- IGF2BP3 (insulin like growth factor 2 mRNA binding protein 3)
- 1060P11.3
- ATP1B1 (ATPase Na+/K+ transporting subunit beta 1)
- ZBTB18 (zinc finger and BTB domain containing 18)
- LGALS8 (galectin 8)
- STC2 (stanniocalcin 2)
- BAMBI (BMP and activin membrane bound inhibitor)
- MDFIC (MyoD family inhibitor domain containing)
- ATP6V1D (ATPase H+ transporting V1 subunit D)
- HES1 (hes family bHLH transcription factor 1)
- NRIP1 (nuclear receptor interacting protein 1)
- YPEL5 (yippee like 5)
- PPARG (peroxisome proliferator activated receptor gamma)
- AKR1B10 (aldo-keto reductase family 1 member B10)
- SPINK1 (serine peptidase inhibitor Kazal type 1)
- PTGER3 (prostaglandin E receptor 3)
- RPL38 (ribosomal protein L38)
- ID3 (inhibitor of DNA binding 3)
- TARBP1 (tRNA guanosine 2 -O-methyltransferase TARBP1)
- MMP12 (matrix metallopeptidase 12)
- AIM2 (absent in melanoma 2)
- KRT15 (keratin 15)
- ITM2A (integral membrane protein 2A)
- ADAMDEC1 (ADAM like decysin 1)
- XIST (X inactive specific transcript)
- DYNLT3 (dynein light chain Tctex-type 3)
- HMGCS2 (3-hydroxy-3-methylglutaryl-CoA synthase 2)

Decreased expression (12):
- BDH1 (3-hydroxybutyrate dehydrogenase 1)
- C7 (complement C7)
- CLDN10 (claudin 10)
- DDX3Y (DEAD-box helicase 3 Y-linked)
- DEFB1 (defensin beta 1)
- EIF1AY (eukaryotic translation initiation factor 1A Y-linked)
- HSD17B11 (hydroxysteroid 17-beta dehydrogenase 11)
- HSPD1 (heat shock protein family D (Hsp60) member 1)
- IMPDH2 (inosine monophosphate dehydrogenase 2)
- PPA1 (inorganic pyrophosphatase 1)
- ST7 (suppression of tumorigenicity 7)
- TSPAN1 (tetraspanin 1)
